# Tubulin inhibitor 6_NCI-H23

Organism: Homo sapiens
Source: Harmonizome dataset Tahoe Therapeutics Tahoe 100M Perturbation Atlas
Set type: drug perturbation
Association: gene-drug perturbation associations by differential expression of gene following drug perturbation
Measurement: gene expression by RNA-seq

Tubulin inhibitor 6 perturbation in NCI-H23 cell line (Tahoe Therapeutics)

Increased expression (100):
HSP90AB1, HERC4, ZCCHC7, AKAP12, KPNA4, GFPT1, TXNRD1, PPP6R3, PCBP2, INTS6, COPA, MCL1, EEF1A1, JMJD1C, EIF4G3, TRIP12, HIVEP2, HSP90B1, HNRNPA1, RAB7A, KDM2A, ACTG1, NFE2L2, MDGA2, FBXO11,
HNRNPA2B1, SLC4A7, SFPQ, HOMER1, TPM3, NFAT5, NABP1, PDLIM5, ELL2, MACF1, NIPBL, ASH1L, DOCK5, CCNL1, ZSWIM6, ERC1, TIPARP, SND1, RBM39, ANO6, HSPA8, YBX3, WNK1, LRPPRC, GOLGB1,
MORF4L2, AHNAK, RRM2, BZW1, USP34, EIF2AK2, EXT1, EEF2, CANX, AGAP1, VMP1, NPM1, SPRED2, ARIH1, YAP1, KTN1, UBR4, HSPA9, EIF4B, ATF6, SPAG9, TLN1, PABPC1, CLTC, AEBP2,
STK4, ZNF638, PUM1, GBE1, UBE2D3, EIF2AK3, ZFAND3, MYH9, HNRNPC, REL, SEC31A, GNAI3, WNT2B, GRAMD1B, IMMP2L, WWTR1, R3HDM2, KCNMA1, ZFC3H1, EXOC6B, CAMKMT, KLF7, SMURF2, BNIP3L, GON4L

Decreased expression (100):
GAPDH, TMSB10, PTMA, RPL37A, RPL35A, RPS3, RPS12, RPS8, RPS29, SCD, RPS27, VIM, RPLP2, RPL26, TPT1, RPS21, RPS19, RPL12, RPLP1, RPS27A, RPL37, RPS15, IFI6, RPL11, RPL23,
TPI1, RPL36, RPS6, MT2A, RPL28, RPS25, RPS24, RPL36A, HLA-B, PFN1, RPL8, RPL31, RPS17, RPL38, RPL34, RPL9, RPS10, RPS13, FDPS, FTL, RPL19, S100A11, GNAS, NAP1L1, RPL5,
EGR1, RPS23, RPS14, RPL7A, BASP1, RPL35, RPL27, WSB1, TPM2, RPS16, ATP5F1E, TFPI2, RPL13A, EIF5B, HMGA1, YBX1, RPLP0, IGF2, CCND1, RPS20, RPL32, YWHAB, RACK1, MYL12A, PKM,
LDHB, S100A10, ZMYND8, TUBA1B, SLC25A3, SRGAP1, IER3, PTPRF, TAGLN2, RPS11, S100A9, LATS2, ATP5F1B, RPL15, UBB, NCOA7, BSG, CALM2, SLC25A5, HMGCS1, MARCKS, HSPB1, S100A6, HLA-A, MYL12B
